Organism: Homo sapiens
Source: Enrichr library LINCS L1000 Chem Pert
Set type: genes differentially expressed after treatment with a drug or compound
Resource: https://clue.io/

Up-regulated or higher (80):
ABCE1, ABI2, ACO2, ADRA1A, AKR7A2, AMDHD2, ANKRD12, APOA1, ASF1A, ATOSB, ATP5MJ, CA3, CALU, CAPRIN1, CASKIN2, CBLB, CBLL1, CD58, CD81, CLN3, COPZ1, COPZ2, CRB1, CRTAP, CSGALNACT2,
CYTH1, DICER1, DNMT1, DTX2, EP300, ERG, FBXO24, FLJ42627, FTSJ1, FYN, FZD9, GINS2, GJB3, GLRX, GNG5, H2BC8, HUNK, HUS1, IDH2, IL13RA1, IL16, INTS9, ISL1, ITPR1, JMJD7,
KCND3, KCTD7, KIF17, KLHL20, KRT19P2, LMF2, LOC100170939, MAB21L1, MAP2K2, MEIS3P1, METTL4, MPP3, MT1G, MTMR7, NBR1, NCR3, NPHP1, NPHP4, OR10J1, PRC1, RPAP1, SCYL3, SFRP1, SHTN1, TBC1D1,
TCF12, THAP12, TRIM13, WWC2, ZNF813

Down-regulated or lower (85):
- CASP10 (caspase 10)
- DEPDC5 (DEP domain containing 5, GATOR1 subcomplex subunit)
- CLN8 (CLN8 transmembrane ER and ERGIC protein)
- APBB2 (amyloid beta precursor protein binding family B member 2)
- CHMP1B (charged multivesicular body protein 1B)
- ABCA5 (ATP binding cassette subfamily A member 5)
- FBXO11 (F-box protein 11)
- GATA3 (GATA binding protein 3)
- ARHGAP35 (Rho GTPase activating protein 35)
- PHGDH (phosphoglycerate dehydrogenase)
- CD80 (CD80 molecule)
- LINC01565 (long independently transcribed non-coding RNA 1565)
- CA4 (carbonic anhydrase 4)
- UTP25 (UTP25 small subunit processome component)
- APOC1 (apolipoprotein C1)
- DTNB (dystrobrevin beta)
- IPO13 (importin 13)
- HSP90AA1 (heat shock protein 90 alpha family class A member 1)
- EHMT1 (euchromatic histone lysine methyltransferase 1)
- HFE (homeostatic iron regulator)
- HDAC6 (histone deacetylase 6)
- GPD2 (glycerol-3-phosphate dehydrogenase 2)
- GYG2 (glycogenin 2)
- ABCA6 (ATP binding cassette subfamily A member 6)
- AKR1C1 (aldo-keto reductase family 1 member C1)
- AHNAK (AHNAK nucleoprotein)
- HSD17B12 (hydroxysteroid 17-beta dehydrogenase 12)
- NIPSNAP1 (nipsnap homolog 1)
- SKIC2 (SKI2 subunit of superkiller complex)
- DLEC1 (DLEC1 cilia and flagella associated protein)
- SMNDC1 (survival motor neuron domain containing 1)
- ARMC9 (armadillo repeat containing 9)
- ATP2C1 (ATPase secretory pathway Ca2+ transporting 1)
- DDR1 (discoidin domain receptor tyrosine kinase 1)
- CEP131 (centrosomal protein 131)
- LHX1 (LIM homeobox 1)
- HLA-DMA (major histocompatibility complex, class II, DM alpha)
- AQP1 (aquaporin 1 (Colton blood group))
- CDV3 (CDV3 homolog)
- AURKA (aurora kinase A)
- BCL2L10 (BCL2 like 10)
- NUDT21 (nudix hydrolase 21)
- BHLHE40 (basic helix-loop-helix family member e40)
- ARHGAP19 (Rho GTPase activating protein 19)
- CDC40 (cell division cycle 40)
- NR5A2 (nuclear receptor subfamily 5 group A member 2)
- SH3BP5 (SH3 domain binding protein 5)
- CCN2 (cellular communication network factor 2)
- CTNND1 (catenin delta 1)
- DKK3 (dickkopf Wnt signaling pathway inhibitor 3)
- ASMT (acetylserotonin O-methyltransferase)
- ADAM23 (ADAM metallopeptidase domain 23)
- ALX3 (ALX homeobox 3)
- SHB (SH2 domain containing adaptor protein B)
- ARF1 (ARF GTPase 1)
- CLDN7 (claudin 7)
- ATXN2L (ataxin 2 like)
- ACTL7A (actin like 7A)
- CNPY2 (canopy FGF signaling regulator 2)
- ARHGAP22 (Rho GTPase activating protein 22)
- AMACR (alpha-methylacyl-CoA racemase)
- CARMIL1 (capping protein regulator and myosin 1 linker 1)
- DNAI2 (dynein axonemal intermediate chain 2)
- GTF3C2 (general transcription factor IIIC subunit 2)
- PSMD9 (proteasome 26S subunit, non-ATPase 9)
- FAM149B1 (family with sequence similarity 149 member B1)
- HOXA11 (homeobox A11)
- DCUN1D4 (defective in cullin neddylation 1 domain containing 4)
- ZNF821 (zinc finger protein 821)
- HNRNPAB (heterogeneous nuclear ribonucleoprotein A/B)
- HDLBP (high density lipoprotein binding protein)
- AKR1B1 (aldo-keto reductase family 1 member B)
- FAM149A (family with sequence similarity 149 member A)
- BRAP (BRCA1 associated protein)
- KDELR2 (KDEL endoplasmic reticulum protein retention receptor 2)
- ARID4A (AT-rich interaction domain 4A)
- ZNF83 (zinc finger protein 83)
- CCL5 (C-C motif chemokine ligand 5)
- CEP85 (centrosomal protein 85)
- ACSBG1 (acyl-CoA synthetase bubblegum family member 1)
- CYP3A7 (cytochrome P450 family 3 subfamily A member 7)
- CAPN1 (calpain 1)
- CEP83 (centrosomal protein 83)
- FAM153A (family with sequence similarity 153 member A)
- TNIP1 (TNFAIP3 interacting protein 1)

Gene set: CPC014 HCC515 6H-s1475-10.0
